Organism: Homo sapiens
Source: Enrichr library LINCS L1000 Chem Pert
Set type: genes differentially expressed after treatment with a drug or compound
Resource: https://clue.io/

Up-regulated or higher (153):
ACVR1B, ADCK2, ADCY9, ADGRE5, ADSL, AFM, AGL, AKR1C3, ALDH7A1, ALOX5AP, APMAP, ARHGAP28, ARHGEF18, ARSD, ATP6V0A2, ATP8B2, ATRX, ATXN2L, AURKA, BAD, BBIP1, BCAT1, BMP15, BNIP3, C11orf71,
C9ORF38, CA12, CACNB2, CALCRL, CALM1, CAPG, CAPN10, CCDC59, CCKBR, CCNA1, CD164, CDC14B, CDC20, CDKL3, CDS2, CEP68, CHRNA2, CHRNG, CLCN7, CLCNKB, CLN8, CLU, CNOT6, COPS7B, COPS8,
CORO1A, CPNE3, CREBL2, CTSS, CTTN, CYLC1, CYP1A2, DDX19A, DMAC2, DNAH3, DR1, DRD1, DUSP22, EAF2, EDRF1, ENDOU, ENPP1, ENSA, EPHA3, FBXO24, FERMT2, FOXC2, FRMPD1, GADD45A, GHR,
GOLGA2, GOLGB1, HACD3, HAVCR1, HNRNPH2, HUNK, IFT74, IGFBP1, IL16, ITGB3, ITGB4, KAT7, KAZN, KDM6A, KHDRBS3, LAMB4, LIMCH1, LMX1B, LPGAT1, MAP2K2, MAP3K4, MCOLN1, MEIS3P1, MIA2, MINDY1,
MIS18A, MMP1, MTMR7, MTMR8, NAXD, NBR1, NCR3, NFIB, NPEPL1, NPR1, NR0B1, NR2F6, NRIP1, OGDH, OLFM1, OPRM1, OR10J1, PAGR1, PLEKHM1, PMPCA, PNLIPRP2, POU3F2, PPP2R5D, PPWD1, PRCP,
PRDX6, PROS1, PRY, PTK2B, PTMA, PVALB, PVR, PYGL, RARB, REEP4, RETREG2, RPA1, RREB1, SLC26A1, ST3GAL6, TCF20, TEX10, TMT1A, UBR7, UCP3, VCAM1, XK, ZNF586, ZNF629, ZNF821,
ZNF862, ZNF91, ZXDB

Down-regulated or lower (75):
PDIA3 DNAH17 JMJD6 ARIH1 CELF3 NMT1 SFN RAE1 FKBP4 PTGES CDV3 DNAJC4 ASF1B DHRS2 VPS72 ATP2B2 TUBB6 ATP8A2 CRHR2 CORIN ADAMTS12 BBIP1 GZMB CUL9 BTBD8
PVRIG ERLIN1 BRCA2 HHEX TAF6 CYP3A43 BCKDK HRC CDK6 AKT3 CHML DDX3X EPRS1 COMMD4 ITGA2B RFX5 CSNK1A1 COL8A1 DMAC2L ARHGEF3 ASGR1 GDI2 CENPM CAND1 ACVR1
FUBP1 CPSF7 ASGR2 CDKN1A RRN3 EYA2 ADRB2 CDX1 H3C8 HFE HSPA8 ZMIZ1 KRT4 TRMT5 DHX29 BCL10 CROCC IGF1R ACYP2 AP3D1 CCNC AASDHPPT PPP2R5B GABRP CYP4A11

Gene set: CPC006 RKO 6H-vorinostat-11.1000003815
